Gene set: Betamethasone dipropionate_RPMI-7951
Species: Homo sapiens
Database: Harmonizome dataset Tahoe Therapeutics Tahoe 100M Perturbation Atlas
Description: Betamethasone dipropionate perturbation in RPMI-7951 cell line (Tahoe Therapeutics)
Set type: drug perturbation
Association: gene-drug perturbation associations by differential expression of gene following drug perturbation
Measurement: gene expression by RNA-seq

Increased expression (100):
MT2A, FN1, AKAP12, PTPRG, IRAK3, HMGA2, ZMYND8, ESYT2, NAV2, TOP1, ABLIM3, SH3RF3, RBMS3, ITGA5, MT1E, ANGPTL4, FAM13A, MYO1B, HIPK2, LAMB1, FTH1, TBC1D8, SERPINE1, HIP1, PID1,
SDK1, PHC2, ZEB2, CALD1, DIP2C, LPAR1, MSN, ACSL1, PCBP3, JPH2, DNER, PAPSS2, ERRFI1, GBE1, NAMPT, MT1X, COL4A2, MMAB, KLF9, FOXO3, LOX, CCN4, B4GALT1, POTEF, CACNA1C,
UGP2, RAPH1, JARID2, HS2ST1, PTPN1, PLIN2, FKBP5, PACSIN2, FOXO1, ROBO1, PDGFRA, SVEP1, TSC22D3, CD109, HIF1A, CHD9, ARID5B, FMN1, F3, DAAM2, BCL2L1, LDHA, IRS2, CHN1, BCL9L,
GYS1, NCOA3, DENND3, VEGFA, UBE2E1, SNED1, WEE1, DCN, KLF6, ZFAND5, ZNF608, TRAM2, ZFHX3, CCND3, RPS4X, SSR1, MLLT10, TES, TOX2, RPL3, YEATS2, FUT8, COL4A1, IGF2BP2, GLUL

Decreased expression (100):
- VIM (vimentin)
- GAPDH (glyceraldehyde-3-phosphate dehydrogenase)
- STC1 (stanniocalcin 1)
- HSPA5 (heat shock protein family A (Hsp70) member 5)
- CXCL8 (C-X-C motif chemokine ligand 8)
- CD44 (CD44 molecule (IN blood group))
- NDRG1 (N-myc downstream regulated 1)
- B2M (beta-2-microglobulin)
- COL1A2 (collagen type I alpha 2 chain)
- HLA-B (major histocompatibility complex, class I, B)
- FRMD4A (FERM domain containing 4A)
- UBC (ubiquitin C)
- TFPI2 (tissue factor pathway inhibitor 2)
- TIMP3 (TIMP metallopeptidase inhibitor 3)
- COL1A1 (collagen type I alpha 1 chain)
- EXT1 (exostosin glycosyltransferase 1)
- PSD3 (pleckstrin and Sec7 domain containing 3)
- SPARC (secreted protein acidic and cysteine rich)
- DCBLD2 (discoidin, CUB and LCCL domain containing 2)
- FNDC3B (fibronectin type III domain containing 3B)
- HSP90B1 (heat shock protein 90 beta family member 1)
- FTL (ferritin light chain)
- ENO1 (enolase 1)
- IFI6 (interferon alpha inducible protein 6)
- CEMIP (cell migration inducing hyaluronidase 1)
- PARP14 (poly(ADP-ribose) polymerase family member 14)
- INHBA (inhibin subunit beta A)
- DLG1 (discs large MAGUK scaffold protein 1)
- ASPH (aspartate beta-hydroxylase)
- IER3 (immediate early response 3)
- RPS27A (ribosomal protein S27a)
- PALM2AKAP2 (PALM2 and AKAP2 fusion)
- ITGB1 (integrin subunit beta 1)
- TRIO (trio Rho guanine nucleotide exchange factor)
- WWTR1 (WW domain containing transcription regulator 1)
- MCTP2 (multiple C2 and transmembrane domain containing 2)
- CALU (calumenin)
- STAT1 (signal transducer and activator of transcription 1)
- TPM1 (tropomyosin 1)
- PDIA3 (protein disulfide isomerase family A member 3)
- LOXL2 (lysyl oxidase like 2)
- SMAD3 (SMAD family member 3)
- CALR (calreticulin)
- TMSB10 (thymosin beta 10)
- PLOD2 (procollagen-lysine,2-oxoglutarate 5-dioxygenase 2)
- IL1B (interleukin 1 beta)
- PTMA (prothymosin alpha)
- HNRNPA2B1 (heterogeneous nuclear ribonucleoprotein A2/B1)
- COL6A1 (collagen type VI alpha 1 chain)
- NAV1 (neuron navigator 1)
- RUNX1 (RUNX family transcription factor 1)
- CLIC4 (CLIC family member 4)
- KCNMA1 (potassium calcium-activated channel subfamily M alpha 1)
- GOLGA4 (golgin A4)
- IQCJ-SCHIP1 (IQCJ-SCHIP1 readthrough)
- TMEM178B (transmembrane protein 178B)
- TMEM158 (transmembrane protein 158)
- HDAC9 (histone deacetylase 9)
- PABPC1 (poly(A) binding protein cytoplasmic 1)
- CDCP1 (CUB domain containing protein 1)
- COL6A2 (collagen type VI alpha 2 chain)
- SLIT2 (slit guidance ligand 2)
- RAB7A (RAB7A, member RAS oncogene family)
- ZEB1 (zinc finger E-box binding homeobox 1)
- PGK1 (phosphoglycerate kinase 1)
- IFI16 (interferon gamma inducible protein 16)
- SP100 (SP100 nuclear body protein)
- HLA-A (major histocompatibility complex, class I, A)
- EML5 (EMAP like 5)
- ANXA2 (annexin A2)
- KMT2E (lysine methyltransferase 2E (inactive))
- CDH13 (cadherin 13)
- AFAP1 (actin filament associated protein 1)
- DSCAM (DS cell adhesion molecule)
- CTNNA1 (catenin alpha 1)
- IFIH1 (interferon induced with helicase C domain 1)
- PTK2 (protein tyrosine kinase 2)
- AGAP1 (ArfGAP with GTPase domain, ankyrin repeat and PH domain 1)
- MMP14 (matrix metallopeptidase 14)
- FAM20C (FAM20C golgi associated secretory pathway kinase)
- FAM107B (family with sequence similarity 107 member B)
- ZBTB20 (zinc finger and BTB domain containing 20)
- TPT1 (tumor protein, translationally-controlled 1)
- APCDD1L (APC down-regulated 1 like)
- ABL2 (ABL proto-oncogene 2, non-receptor tyrosine kinase)
- NRP1 (neuropilin 1)
- YWHAZ (tyrosine 3-monooxygenase/tryptophan 5-monooxygenase activation protein zeta)
- ERO1A (endoplasmic reticulum oxidoreductase 1 alpha)
- MKLN1 (muskelin 1)
- IGFBP3 (insulin like growth factor binding protein 3)
- RABGEF1 (RAB guanine nucleotide exchange factor 1)
- ACTN4 (actinin alpha 4)
- TNNC1 (troponin C1, slow skeletal and cardiac type)
- CANX (calnexin)
- JUN (Jun proto-oncogene, AP-1 transcription factor subunit)
- ICAM1 (intercellular adhesion molecule 1)
- PMEPA1 (prostate transmembrane protein, androgen induced 1)
- MARCKS (myristoylated alanine rich protein kinase C substrate)
- NRIP1 (nuclear receptor interacting protein 1)
- ARL6IP1 (ARL6 interacting reticulophagy regulator 1)
